Organism: Homo sapiens
Source: Enrichr library LINCS L1000 Chem Pert Consensus Sigs
Set type: genes differentially expressed after treatment with a drug or compound
Resource: https://maayanlab.cloud/sigcom-lincs/#/Download

Up-regulated or higher (245):
ABCB6, ABCC4, ACAT2, ADA2, ADCY7, ADGRG2, ADRB2, AGR2, AGTR1, AK4, AKR1B10, AKR1C1, AKR1C2, AKR1C3, ALDH3A1, ALG3, ANPEP, ANXA2, AQP3, ASF1A, ATF5, ATP6V0B, BAG3, BANP, BASP1,
BAZ1B, BCL6, BEX3, BID, BIN1, CALCRL, CAST, CAVIN2, CBFB, CBR1, CBR3, CCR1, CD93, CDC25A, CDK2AP1, CEBPA, CES1, CFB, CHMP4A, CIAPIN1, CLDN10, CLIC1, CLU, COPS7A, COX7B,
COXFA4, CPVL, CSRP1, CSTB, CUX2, CX3CR1, CYCS, CYP1B1, CYP4B1, CYP51A1, DCLK1, DCUN1D1, DEFB1, DHCR24, DKK1, DNAJA1, DNAJB1, DNAJB4, DPYSL2, DPYSL3, DYNLL1, DYNLRB1, ECM1, EIF1AY, EIF5A,
EMP3, ENG, ENO1, EPHA2, EPHX1, FABP5, FGA, FGG, FN1, FOSL1, FXYD3, FZD10, G6PD, GAL, GASK1B, GCLM, GLCE, GLIPR1, GLTP, GMPR, GPX2, GREB1, GSTA1, GULP1, HBB,
HMGCS1, HMOX1, HOPX, HOXD1, HPSE, HSPA1A, HSPA6, HSPA8, HSPB8, HSPD1, HSPE1, HSPH1, HTATIP2, ID1, ID3, ID4, IDH1, IMPA2, IRAK1, KDM5D, KEAP1, KRT13, KYNU, LAPTM4B, LHFPL2,
LMO2, LPAR6, LST1, LY86, LY96, LYPD1, MAFB, MALL, MAOB, MAP7, MARCKS, MCUB, MDFIC, MDK, ME1, ME2, METTL9, MGLL, MGST2, MLLT11, MS4A6A, MSMB, MSMO1, NACC2, NEFH,
NFE2, NID1, NME4, NPL, NPY1R, NQO1, NQO2, NR2F1, NRCAM, NUP50, NUP62, ODC1, OLFM1, P3H2, PCOLCE2, PCSK6, PERP, PF4, PGD, PHLDA2, PI3, PIR, PLAC8, PLBD1, PNMA1,
PPBP, PPP1R3C, PRKAR2B, PRNP, PSCA, PSMD2, PUS7, RAB32, RAB5IF, RAP2B, RBM14, RNASE6, RNASET2, RPS4Y1, RRP8, S100A10, S100A12, S100P, SCD, SEL1L3, SERPINB6, SERPINH1, SFTPA2, SH3BGRL3, SIRT3,
SLC16A4, SLC22A4, SLC30A1, SLC48A1, SLC7A11, SLCO4C1, SOD1, SOWAHC, SPINK5, SPP1, SPR, SPRR3, SQSTM1, SRGN, STC1, STOM, TACSTD2, TALDO1, TARP, TDP2, TENT5A, TFPI, TFPI2, TGFBI, THBD,
TKT, TM4SF1, TMEM158, TNFRSF1A, TRIM16, TRIP6, TSPAN8, TTN, TUBB2A, TXN, TXNRD1, TYROBP, UCHL1, UGDH, UPP1, VAMP8, VWF, WWTR1, ZNF217, ZNF532

Down-regulated or lower (244):
ABAT ACKR3 ADA ADAMDEC1 ADAMTS1 ADH1B AGRN AIM2 ALG13 AMIGO2 ANKRD27 ANXA3 APOD AREG ARID5B ARMCX3 ASNS ATF3 BANK1 BHLHE41 CA12 CA2 CA9 CALR CAMK2N1
CAPN3 CCN1 CCN3 CCND2 CCR7 CD19 CD40 CD79B CDC20 CDK5RAP3 CDKN1B CHAC1 CHIT1 CHN1 CHN2 CIAO3 CLCA1 CLDN3 COG2 COL11A1 COPA CPA3 CPSF1 CSF2RB CXCL10
CXCL11 CXCL9 CYP3A5 DDIT4 DDX21 DDX42 DEPP1 DEPTOR DGKZ DHX40 DMXL2 DUOX2 EFHD1 EFNB2 EIF2AK3 EIF2D ELP1 ENO2 ENPP2 EREG ESR1 ETHE1 EXT1 F3 FADS3
FAM3C FEZ1 FGF9 G0S2 GADD45B GBP1 GCG GOLGA8A GPNMB GPRC5B GRAMD2B GREM1 GSDMB GYPC HACD2 HERC6 HIP1R HLA-B HMG20B HSD11B1 HSPA2 IARS2 IFI27 IFI44L IFI6
IFIT1 IGFBP2 IGFBP5 IL2RG INHBA IRAK3 ISG15 ITK KLF9 KLK1 KRT20 KRT7 LAMC2 LEFTY1 LGALS4 LGR5 LIMA1 LIPG LUM LY75 MCOLN1 MED24 METTL17 MFAP5 MINK1
MKNK1 MMP12 MS4A1 MSL1 MSX1 MT1G MT1HL1 MT1X MT2A MTMR4 MUC2 MX1 MXRA5 MYRF NDUFA5 NFIL3 NFKBIA NIT1 NPRL2 NR3C2 NRN1 OLFM4 OXTR P2RY14 PALLD
PAN2 PAX5 PCK1 PDGFRA PER1 PGM1 PIK3R1 PLAAT3 PLEKHB1 PLS1 POSTN POU2AF1 PPFIA1 PPP2R5E PRAME PROM1 PRRG1 PRSS21 PRSS3 PSAT1 PTGDS PUF60 PXDN RAD21 RARRES1
RCAN1 REG3A RELB RFTN1 RGS13 RGS16 RPL10 RRAGD SCGB1D2 SCGB2A1 SCGB2A2 SH3YL1 SLC17A9 SLC24A3 SLC25A14 SLC26A2 SLC38A2 SLC39A14 SMAD7 SMARCA2 SNX11 SOCS1 SPINK1 SPINK4 SSX1
ST6GALNAC5 STAG3 STUB1 SULF1 SUN1 TACC1 TCL1A TFEB TFF3 THBS2 TIMP3 TIPARP TLE4 TMEM100 TNS3 TOP2A TP53BP2 TPSAB1 TPSB2 TRIM2 TSC2 TSC22D3 TUBB4A TWF1 TXNIP
UGT2B15 UGT2B17 VAT1 VEGFA VLDLR VNN1 VPREB3 VPS16 VPS37B VPS51 VSNL1 VTCN1 WSB1 XAF1 ZMIZ2 ZNF331 ZNF395 ZNF451 ZNF91

Gene set: Phenethyl-Isothiocyanate
